Organism: Mus musculus
Source: Enrichr library TF-LOF Expression from GEO
Set type: genes differentially expressed after knockdown, knockout, mutation or overexpression of the named gene
Resource: http://www.ncbi.nlm.nih.gov/geo/

Up-regulated or higher (662):
Tns4, Ptgr3, Mdh2, Tfap2a, Clic5, Frk, Nr2f2, Sertm1, Cyp2r1, Mtus2, Sptssa, Gpa33, Llgl2, Kcnk6, Taf11, Lamc1, Kndc1, Phkg1, Hoxd13, Ggt1, Hal, Snx24, Vcpkmt, Islr2, Hadhb,
Terf1, Gimap9, Col4a1, Gcnt3, Foxg1, D530015H24Rik, Gabbr1, Tmem181c-ps, Eml3, Bola3, Trim6, Nedd9, Msx1, Rbm43, Ripk3, Sar1a, Bmp2, Ddx25, Trpm5, Mmgt1, Slc32a1, Syde2, Dgkk, Smim11, Zbtb7b,
Dusp22, Ptpn9, Klk10, AU015263, Pou3f3, Cyp26a1, Abcb6, Myo7a, Ets1, Dsg2, Sfmbt2, Ramp2, Gata6, Extl1, Slc40a1, Hoxc13, 4933412O06Rik, AA675344, Mkrn2os, 1700025G04Rik, Fam217b, Cyp11a1, Dusp4, Zbtb32, Gm4026,
Kdelr3, Ddhd2, Adipor1, Dhdds, Zfx, Sgpp1, Klhl22, 2700079J08Rik, LOC100505087, Degs1, Ppp2r5c, Ces1d, Fhl5, Snrnp48, Flrt3, Hoxa11, Romo1, Fezf1, Hs3st1, Mppe1, Gata4, Cobll1, Foxj2, Plaur, Filip1,
Kifc3, Ncoa4, Fbp2, Pfn4, Ebf3, Dlx6os1, Tm9sf2, Arih2, Podxl, Ctsz, Id1, Gm10658, Prkci, Lgals9, Foxa1, Zdhhc23, Eps15, Rex1bd, Syt6, Eny2, Frrs1l, Dedd, Rapgef3, 8030474K03Rik, Mael,
Ccdc93, Tmod3, Dap, Dclre1a, Slc6a8, Tmem151b, Gucd1, Zic1, BC055324, Ccny, Lztfl1, Lnx1, Ncbp2, Rbbp5, C030046G05, 2810405F15Rik, Hdgfl3, Cpe, S100a11, Rhox13, Phldb2, Rhobtb3, Bzw1, Slc7a2, Dad1,
Pla2g12b, Rnf227, Igf2os, Ap1s3, Smarca2, Tada1, Sirt5, Kalrn, Pitx1, Tppp3, Casp8, Gm4640, Septin12, Pop4, Ctsc, Agpat2, Leprotl1, Mep1b, Pogk, Chmp7, Tmem108, 4933436H12Rik, Mesp2, Klhl2, A930004D18Rik,
Bola2, LOC100503966, Trim44, Rabl6, Capn2, Tdrd9, Fgf9, Gng10, Eva1a, Cbx4, Ttc36, Braf, Dusp10, Sox17, Hoxa11os, Mela, Slc25a31, Amn, Tmem64, Arx, Mnx1, Nek7, Cmtm7, Rnf17, 5730433N10Rik,
Ivns1abp, Mgll, Gabarapl2, Sike1, Epha4, Amacr, Nherf1, Eef1akmt2, Tbrg1, Rnf32, 1700105P06Rik, Scgb3a2, Dram1, Tmco1, Cbx8, Ptpmt1, Tmem26, Elk4, Rnaset2a, Parp6, Slc25a48, Hoxc4, Clic3, Mrgbp, Rgl1,
Timm21, Echdc2, Nudt7, Cgas, Hoxd3os1, Timd2, Vash1, Mpzl3, Ephb3, Hmx3, Ihh, 4122401K19Rik, Hormad2, Nppb, Eomes, Lrp2, Ap2s1, Hoxa5, Fndc7, Nptn, Phlda1, Six3, Glud1, AW742635, Pkhd1l1,
Tmem45b, Tfrc, Asb8, Plbd1, Boll, Abhd6, Liph, Nrk, Tpst2, Cpm, Sox7, Tst, Micos10, Hoxa9, Kif26a, Abcc8, Ackr3, Pacc1, Rbm47, Lhx1os, Rgs14, Bhmt2, Yju2b, Tmem144, Ube2l6,
Slc35a2, 1700048O20Rik, Pigr, M6pr, Galnt4, Tmed2, Gsto1, Cemip, Mrpl9, B3gnt3, Meis1, Abhd13, Lsr, Ap1s1, BC002163, Foxa2, Klhl15, Armc2, Wnt11, Cops9, Arf6, Trmt9b, Cryl1, Nfix, Rpl13,
Mfsd1, Tle5, Osbpl3, Ppic, Mrpl33, 5730407I07Rik, Blvra, Gm4297, Pth1r, Irf9, Lrrc8e, Mrpl42, Rnf2, Arfgap2, Dmrt3, Tnfrsf21, Sbspon, BC026585, Chst10, Morc4, 4933439G19Rik, St6galnac2, Ccnt1, Acer1, Gm9796,
Ankrd1, Ankrd33b, Rab17, 2900042A17Rik, Bambi, Adgrg6, Hdlbp, Larp6, Dab2, Lgals2, Plac8, Slc6a11, Hoxb4, Hoxd9, Nudt4, Nckap5los, Esam, Klb, Fut1, Slc45a3, Gjb5, Ier5, Plscr1, Tmt1a, Hoxc8,
Rtcb, Zfp957, Hoxb2, Cdc5l, Bag2, Prss35, Pdgfa, Rab29, Golt1a, Lactb2, Dkk1, A830082N09Rik, Ppp1r3d, Commd3, Prdx4, Gpr137b-ps, Rnpep, Twf1, Commd7, Syce1, Dnajc27, Gabrb1, Dipk1b, Anks3, Osr2,
Zfp275, Srgn, Sp110, Gjb3, Errfi1, Agpat5, Hoxc9, Tbx15, Apbb3, Hnf4a, Rnf182, Ercc2, Pde9a, Ndrg3, Esx1, Il1rl2, 2200002D01Rik, Ric8a, Nostrin, Hrh1, Kctd1, Sting1, Grtp1, Eid1, Zfp706,
Amot, Sirt2, Dpp8, Ttc6, Ehf, Arhgap10, Pus7l, Rbx1, Commd8, Fzd6, Sgk3, Sdha, F2r, Krtcap2, Hoxc6, Hnf1b, Plcxd2, Bfar, Mpzl2, Ndufb2, Erh, C1galt1c1, Stx18, Steap1, Agbl3,
Tdrd1, Slc35g1, Elovl6, Htr5b, Rnaset2b, Pepf, Ceacam10, Cinp, Letmd1, Rsad2, Akr1c12, Dus2, Alx1, Ubash3b, Ccdc158, Obi1, Mef2a, 5830415G21Rik, Airn, Satb2, Yaf2, Jcad, Hsd3b3, Cdipt, Il22ra2,
Camk2a, Rgs20, Slc30a7, Snca, Cdpf1, Taf7l, Limch1, Urah, Ott, Pgap6, Dgat2, Akt2, Trav9d-3, Rpl17, Sparc, Hoxa10, Slc25a32, Erp29, Pgcka1, Tmem109, Vstm5, Rab6b, Rftn1, 5430414B19Rik, Lats2,
Rlbp1, Nckap1l, Ly96, 2210016H18Rik, 6030458A19Rik, Hkdc1, Bend5, Tex13b, Ddx4, Crtac1, Rell1, Dpp4, Tdrd5, Tead4, Hoxd11, Prxl2a, Elmod3, Mapt, S100a10, Mtmr11, Acaa2, Hmgn3, Gm10221, Hmgb3, Ift38,
Gpc6, Hand2, Mbd2, Tomm22, Hopx, Foxq1, Cd38, Myd88, Sumo1, Dusp9, Iah1, Rhox5, Hoxc10, Dcbld1, Pdgfra, Abcd3, Lhx6, Rexo4, Slc13a5, St3gal6, Adgrl4, Gsn, 5430437J10Rik, A430005L14Rik, Hrk,
Chmp1b2, Rab27a, Ripply3, Kank4, Galnt15, Slc36a4, Stx3, Adam10, Rtn1, Oaz3, Arhgap17, Myo5b, Inafm2, Mov10l1, Dbi, Slc7a6, Acaa1a, Zfp800, Spin4, Pde10a, Atxn7l1, Sstr3, Otulinl, Twist1, Arl2,
Syn3, Tex11, Sgpp2, Nr4a2, Gem, Tnfrsf11a, B4galt1, Far2, Rhd, Niban1, Zfp280b, Zfp711, Tatdn1, Bid, Lama1, Col4a5, Kcnj4, Tcam1, Cdc42ep1, Fgf3, Tdrkh, Rab20, H2-D1, C030004M13Rik, Arhgap20,
Shtn1, C230014O12Rik, Ndufa10, Pglyrp1, Dna2, Cmtm3, AA986860, BC023829, Akr1c13, Sh3tc1, 4921511I17Rik, B3galnt1, Gsc, Adrb1, Crebzf, Hoxd10, E2f6, Atp5mk, Tspan1, Cdc50b, Plekhg3, Tfpi, Cubn, Lhx2, Lpar1,
Hinfp, Rab5if, TCTE3, Bmi1, 1700029M20Rik, 1700040D17Rik, Hoxd1, Piwil2, Fxyd3, Gjc3, Mrpl13, Hspa12a, Cblc, AI448005, AI597468, Surf4, Ddah1, Glipr1, Oaf, F11r, Hs6st2, 4921525O09Rik, Slc16a7, Bloc1s6, Myoz2,
Slc41a1, Abhd16a, Tbx20, Disp3, Slc51a, Krtap9-3, 5430430K15Rik, Arpin, Ckap4, Prkar2a, Hoxd8, Ctdsp2, Septin7, Cisd3, Camk1d, Cd200, B130021B11Rik, Timm44, Gramd1c, Galnt3, Pole3, Oas1g, Hoxa1, Col4a2, Flrt2,
Xlr4a, Zfp148, Baz2b, 4933438B17Rik, Pdk1, Herc4, Fgfr1op2, Kirrel1, Fut8, Arpc5, Xiap, 4930447C04Rik

Down-regulated or lower (494):
Ifitm3 Vars1 Rbl2 Tub Yipf7 A430106A12Rik Tek Cyth1 Sox4 Cers1 Kdm5b Cbx5 Tcf7 Pde7a Gpc4 Birc6 Nudcd3 Nudcd2 Zfp318 Nlrp14 Rtn4 Pim1 Kif12 Smarcc1 P2rx3
Plekha4 Cebpg LOC100861749 Ell Eif5 Vegfd Brf2 Gna14 Cadm2 Trim37 Septin3 Tcfl5 Garem1 Angptl8 Odf2 Dync2i2 Ing3 Usp28 Dnajc5g Impg1 Ldhd Fgf1 Fam110b Srl Gm9564
Nup155 Rab11b Pisd Magohb Btbd17 Impact Sptbn1 Zfp365 Pisd-ps3 Actg1 Stam Pnlip Kcnk5 Gtf2a1 Msra Mcm3ap Aoah Ca5a Ypel1 H2ac25 H2bc27 Marcks Cemip2 Stk11 Cyp3a16
Rnf166 Gnl3l Adk Ubald1 Mybpc2 Usp50 Mov10 Dnase2b Meg3 C77438 Eif4g2 Dhtkd1 Pclaf Nectin3 Elavl4 Cdk5r1 Rimklb Zeb1 Selplg Dtx1 Acly Comtd1 Mtx3 Flot2 Irgq
Sap30 Rnf144a 1700082C02Rik Clxn C1qbp Tmc6 Sfi1 Rab33a Ubxn2b Msantd3 Sbno1 Hectd3 Csnk2a1 Fn3k Ncbp3 Tent5b Ndufb11b Sms Zfp74 Rnf135 Cdc50a Saa4 Map3k4 Ddit4l Tefm
Fcamr Slit3 Cd99 Nbn 3110073H01Rik Mlana Snx13 Diaph1 H3c11 Lig3 Bmf Ccdc160 Dll1 Rnf187 Myot Snhg17 9330199F22Rik Coro7 Hecw1 Pcsk2 Morc3 Tm9sf4 Atox1 Wscd1 Rnf122
Sf3b2 Gbp3 Dtna Zmat2 Bcam Lgi3 Ttll13 Prrc1 Smtnl1 Dcbld2 Ltb Rasal3 Limk2 Fbxo33 Il17rd Clec1a Mylk2 Ttll9 Slc39a12 Cul4b Spire1 Stmn1 Tmem19 Utrn Ecrg4
Tmem184c Atp13a4 Oaz1 Ppp3r1 St3gal3 Lsm12 Evi5 Limd2 Arhgap39 Lin37 Tyk2 Rab23 Gm19544 Podn Myh7 Dlgap4 IL1F9 Mcm10 Sgip1 5830408C22Rik Gm19579 Ppp1r8 Rufy3 Krt12 Ncf2
Mid1ip1 A930012M21Rik 4933425B07Rik Scrn1 Cct8l1 Cdr2l Erdr1x Ss18l1 Nova2 Gm2824 Map4k4 1700020N01Rik Ids Gabrb3 Galnt6 Dhx40 Slc5a3 Kank2 Duxbl1 Ttbk2 Slain1 D11Ertd729e Dennd6a Prmt8 Ckb
Ints2 Mkrn3 Ptch1 Tet1 Mrpl22 Rptor Snta1 Carnmt1 Nipsnap1 Atad5 A530017D24Rik Gas7 Ubash3a Ptpro Tceal7 Kdm1b Hmga1b 1700067K01Rik Thap2 Cpsf4l Ca6 Pbx4 1500004F05Rik Kif2a Kng1
Clec14a Abcf1 Rhox2a Plcb1 Nsmaf Actn3 Arhgdia Map3k3 Ddx19b Fam133b Zfp39 D630023F18Rik Mcm5 Ilf3 Sys1 Add2 Eftud2 Ankle2 Ier5l Fbxw9 Nf1 Utp18 Rian E130114A11Rik Zfp260
Usp32 Faap100 Gprasp1 Txlng Slc4a11 Psmb6 Ppp1r16a Ndn Zfp563 A030005K14Rik Rasal2 Aplp2 Ssu72 Hsf2 Tmpo Ess2 Ino80 Gpt2 Rad50 Snap47 Bahcc1 Agl Map1b Sema3e Pisd-ps1
Dppa4 Prtg Iqschfp Chd2 Sstr3 Emilin1 Ppp2ca Dusp18 Frmd5 Epb41l2 Wwc1 Rnf2 Gsta4 Adap2 Ubn2 Kdm5d Fbxo15 Ttpa Cyld Wipf2 Tm7sf3 Eme1 Neurod1 Atp1a3 4930526I15Rik
Resf1 4930449I24Rik Bbc3 Cst12 Pir 5730405N03Rik 9430021M05Rik Nxf3 Chchd2l2 Zfp264 Sinhcaf Uty Cds1 Psmd11 Trp53bp1 Slc20a2 Naa11 Actr3b Gpr135 Zfp101 Clcnkb Ddit4 Mest 1700038P13Rik Ttc19
Asxl1 Uba1y Lockd Dnajb5 Usp11 Gfpt2 Sort1 LOC106740 Bri3bp Matn1 Cd8b1 Ppm1d Kcnj10 Lars1 Negr1 Gnb4 Sgsm2 Nfe2l1 Otof Hivep3 Nmral1 Kif13a Atp2b1 C85319 Slc43a1
Abi2 Rab40b Camk2n2 Fam167a Zfp770 Foxp1 Slc1a4 Atp8b3 Macf1 Rnf138 Plekhg1 Btbd2 Arhgap27 2610002J23Rik Armcx1 Pdpr Ino80e 2610005L07Rik Psma8 Mtmr3 Drg1 Cdadc1 Fbxo41 Anxa6 Chaf1b
Miip Wnk1 Gm3893 Cyp4f39 Flna Slc28a3 Eif4ebp1 Git2 Zfp68 Mat2b Il1r2 Wdr37 Gdf15 Efhc2 Stxbp1 C79557 Tnip1 Ccdc25 Mdm2 Dtx3 Wfs1 Aph1a Traf4 Polr2f Suv39h2
Prpf39 Rab34 Prpsap2 Vim AU014972 Maea Cdk5rap3 Ap1s2 Ddx3y Mtnap1 Gng3 Dcaf7 4930593A02Rik Tuba1a Col6a4 Eng Nav2 Ttyh2 Dzank1 Tagln3 Nhp2 Adat1 Fzr1 Mvb12b Entpd7
Armcx2 Sema6a Tyw1 Smg6 Dhx16 Mbtd1 Farp2 Crlf3 Hapln4 Atl3 Kifbp Klhl22 Vcan Ighm Hdac9 Gm867 Hrg Auh Mia Tbc1d30 Psme4 Becn1 Tada2a Hsf2bp 4933411K05Rik
Phkb Csta1 Eml4 Dpysl3 Mettl28 Gm9828 Dkc1 Csn3 Kctd3 Kbtbd11 1500004A13Rik Fam193b Ctnnbip1 D630039A03Rik Fam98b Pi15 St8sia3 Dpp7 Pla2g6

Gene list: rnf2 20123906 mouse embryonic stem cell lof mouse gpl1261 gse19076
Study: GSE19076
